Organism: Mus musculus
Source: Enrichr library RNAseq Automatic GEO Signatures Mouse
Set type: genes differentially expressed between conditions of a GEO RNA-seq study

Up-regulated or higher (250):
1700010I14Rik 4930522L14Rik 5730507C01Rik 5830417I10Rik Abhd16a Acp5 Adam17 Aga Akap19 Akap8l Aldh7a1 Ankle1 Ap1b1 Aqp3 Arhgap44 Arhgef18 Arrdc4 Asah1 Ate1 Atg5 Atp1b1 Atp6v0b Atp6v1e1 Atp8a2 Atpaf2
Aven B3gnt3 B4galnt3 BC017643 Bex4 Bicdl2 Bpnt1 Bst2 Cast Ccl27a Cdc42bpb Cdc42ep3 Cdcp1 Cdr2 Ceacam1 Cenpl Ciao1 Clcn4 Clic1 Coq10b Cpt1c Creb3 Cyb5b D030056L22Rik D130043K22Rik
D830030K20Rik Dcps Ddias Ddx6 Dffa Dgke Dmd Dnaja2 Dnajb11 Dnajc3 Dtwd1 Dtx4 Dusp19 Dynlt1b Eef1akmt1 Elf1 Ercc6l2 Erlin2 Ero1b Fam110c Fcgrt Fgl1 Fmr1nb Fn3krp Fos
Foxk2 Fto FUT10 Gdf15 Gins1 Gkap1 GM10478 Gm11222 Gm12080 Gm12099 Gm12191 Gm15446 Gm17067 Gm20422 Gm2539 Gm28503 Gm3654 Gm6483 Gnpda1 Gpam Grpel2 Gtpbp6 Hemk2 Hfm1 Hgsnat
Hmgb2 Hyou1 Icmt Ints10 Jak2 Khnyn Kifc5b Klhl42 Kxd1 Lman2l Lpar2 Lratd2 Lrrc47 Lsm6 Lyset Mcfd2 Mfsd1 Mis12 Mgat2 Mri1 Mrm1 Mrm3 Mtf1 Mtmr7 Naa11
Ncoa5 Ndfip1 Ngdn Npl Nsd2 Odc1 Orc6 Oxsr1 Palm3 Pcsk1 Pdhb Pgap1 Phf13 Phgdh Pid1 Pign Pisd Pkp3 Plcxd2 Plpbp Pop1 Ppcdc Ppm1h Ppp2r5a Prcp
Prkcz Prps1l3 Pttg1ip Pus3 Pvr Pwwp4b Rad51d Rad52 Raet1d Rangap1 Rap2b Rassf8 Rbm12b1 Rbm6 Reep5 Rhox4b Rhpn2 Ric8a Riox1 Rmdn2 RP23-44P12.8 RP24-77E13.4 Rpap2 Rpe Rpl35a
Rpn1 Rpp14 Rps7 Rps9 Rpusd4 Rrs1 Rsad1 S100a6 Sarnp Sass6 Sccpdh Sdc4 Septin2 Serp1 Sfmbt1 Sgpl1 Sh3yl1 Slc25a15 Slc25a46 Slc2a3 Slc40a1 Smim7 Snx9 Socs5 Sowahb
Spdl1 Spring1 Sptlc2 Srd5a3 Sugp2 Surf6 Sympk Tbk1 Tbxa2r Terf2ip Tex30 Tigar Tm9sf3 Tmem181b-ps Tpm4 Trap1a Trmt1 Tsnax Tti2 Ugp2 Unc5cl Upf1 Use1 Usp15 Usp38
Utp18 Vdac1 Vegfc Vps26c Vps35 Vps37a Vwa1 Wars2 Wrn Xlr3a Xlr5a Xlr5c Zc3h3 Zdhhc2 Zfp1006 Zfp229 Zfp273 Zfp35 Zfp58 Zfp758 Zfp850 Zfp868 Zfyve26 Zmat3 Znhit6

Down-regulated or lower (250):
Abat, Abca2, Abcc1, Acsf2, Adam11, Adi1, Adm2, AI429214, Aldh5a1, Alx1, Anpep, Apela, Arhgap26, Asap2, Atat1, Atp1a3, B430203G13Rik, Baiap2l1, Bhlhe41, Bicra, Bicral, Borcs8, Ca12, Cadm1, Carm1,
Cass4, Cbs, Cd164l2, Cd200, Cd209c, Ceacam2, Cep15, Cep170, Cers1, Chchd10, Chrnb4, Clasp1, Col1a1, Cox18, Cpt1b, Cyct, Cyp39a1, Cyp4x1, Dchs1, Dennd4a, Dhtkd1, Dnaaf3, Dnai3, Dynlt1a, Ebpl,
Eef1a2, Efna2, Lbp, Eif4e3, Eif5al3-ps, Ell, Emsy, Enpp5, Ep300, Ercc1, Fam114a1, Fam124a, Fgb, Fgd5, Fn1, Frg1, Gatad2b, Gid4, Gm10132, Gm10243, Gm10689, Gm11110, Gm13337, Gm13340, Gm14584,
Gm14681, Gm15387, Gm15645, Gm17131, Gm17132, Gm17509, Gm2058, Gm21596, Gm26587, Gm29216, Gm3002, Gm3052, Gm3411, Gm3558, Gm3739, Gm4246, Gm43540, Gm44715, Gm5702, Gm6756, Gm6829, Gm7353, Gm7809, Gm7901, Gm7972,
Gm8615, Gnat1, Gpr27, Gpr68, Gsta4, Gstm7, Gsr, H1f2, Haus8, Hectd2, Helz2, Hk2, Hmgb1-ps7, Hmgcs1, Hmgcs2, Hpcal4, Hs3st3b1, Hsd17b10, Hspe1-ps6, Irx5, Itm2b, Kcnc2, Kcnj3, Kdm3a, Kiz,
Klhl26, Lingo1, Lyplal1, M1ap, Map1a, Map3k1, Mapk3, Mapk8ip2, Mark4, Pcm1, Mfap4, Mgat3, Mov10l1, Mpg, Mpv17l2, Mrpl34, mt-Atp6, mt-Co1, mt-Co2, mt-Co3, mt-Cytb, mt-Nd1, mt-Nd2, mt-Nd4, mt-Nd4l,
mt-Nd5, mt-Nd6, Mtrnr2l7, Myh11, Myo15b, Naga, Nav2, Ncan, Ncoa2, Ndrg4, Ndufv3, Nek3, Nme4, Nqo1, Ocel1, Pcdh19, Pctp, Pde4b, Pde4c, Pdgfrl, Pfkfb3, Pgls, Phgdh-ps1, Pole, Polr2a,
Ppp1r3b, Ppwd1, Prokr2, Pura, Rab3a, Rab3d, Ralgps1, Raver2, Rftn2, Rhobtb1, Rims2, Rnf144a, RP23-281F13.1, RP24-364D22.5, RP24-78F23.1, Rp9, Rpl30, Rpl35a-ps2, Rpl35a-ps3, Rpl35a-ps4, Rpl35a-ps6, Rps16, Rps7-ps3, Rtl6, Selenon,
Skida1, Slc20a2, Slc25a1, Slc25a42, Slc29a4, Slc41a1, Slc4a11, Slc52a3, Slc66a3, Slc6a6, Slfn2, Smarca4, Sncb, Snn, Spry1, Srxn1, Ssbp4, Stag3, Stc1, Syt1, Tgfbr3, Tm2d2, Tm6sf1, Tmem150c, Tmem200a,
Tmem243, Tmem255b, Tnc, Tnfrsf13c, Triml1, Triml2, Trp53bp1, Trp53i11, Tsacc, Ucp1, Ulk4, Unc13a, Vdr, Wiz, Zbed6, Zbtb7c, Zcchc24, Zcchc9, Zfp507, Zfp534, Zfp600, Zfp784, Zfp961, Zfp981, Zfp985

Gene set: Apela Penetrance Lethality Mesodermal GSE101748 1
Study: GSE101748
